Organism: Homo sapiens
Source: Enrichr library LINCS L1000 Chem Pert
Set type: genes differentially expressed after treatment with a drug or compound
Resource: https://clue.io/

Up-regulated or higher (53):
- ABCC5 (ATP binding cassette subfamily C member 5)
- AREG (amphiregulin)
- AURKA (aurora kinase A)
- BIRC3 (baculoviral IAP repeat containing 3)
- CCNF (cyclin F)
- CDKN1A (cyclin dependent kinase inhibitor 1A)
- CENPE (centromere protein E)
- CENPF (centromere protein F)
- CLEC11A (C-type lectin domain containing 11A)
- CTH (cystathionine gamma-lyase)
- CXCL3 (C-X-C motif chemokine ligand 3)
- CXCL5 (C-X-C motif chemokine ligand 5)
- CXCL8 (C-X-C motif chemokine ligand 8)
- CYP1B1 (cytochrome P450 family 1 subfamily B member 1)
- DDIT4 (DNA damage inducible transcript 4)
- DLGAP5 (DLG associated protein 5)
- FADS1 (fatty acid desaturase 1)
- FOLR1 (folate receptor alpha)
- GARS1 (glycyl-tRNA synthetase 1)
- GPNMB (glycoprotein nmb)
- GPR137B (G protein-coupled receptor 137B)
- GTSE1 (G2 and S-phase expressed 1)
- H1-2 (H1.2 linker histone, cluster member)
- H2BC8 (H2B clustered histone 8)
- HMG20B (high mobility group 20B)
- HSD17B4 (hydroxysteroid 17-beta dehydrogenase 4)
- HSD17B6 (hydroxysteroid 17-beta dehydrogenase 6)
- JMJD6 (jumonji domain containing 6, arginine demethylase and lysine hydroxylase)
- KIF14 (kinesin family member 14)
- KIF20A (kinesin family member 20A)
- LRP4 (LDL receptor related protein 4)
- MT1X (metallothionein 1X)
- NCAM1 (neural cell adhesion molecule 1)
- NDC80 (NDC80 kinetochore complex component)
- NPL (N-acetylneuraminate pyruvate lyase)
- NPTX2 (neuronal pentraxin 2)
- OLFM1 (olfactomedin 1)
- PBX3 (PBX homeobox 3)
- PDE4B (phosphodiesterase 4B)
- PLA2G7 (phospholipase A2 group VII)
- PLK1 (polo like kinase 1)
- PSRC1 (proline and serine rich coiled-coil 1)
- RAP2C (RAP2C, member of RAS oncogene family)
- SLC7A11 (solute carrier family 7 member 11)
- SLC7A5 (solute carrier family 7 member 5)
- SOCS2 (suppressor of cytokine signaling 2)
- SPAG5 (sperm associated antigen 5)
- STK26 (serine/threonine kinase 26)
- TGFBI (transforming growth factor beta induced)
- TUBB2B (tubulin beta 2B class IIb)
- VEGFA (vascular endothelial growth factor A)
- WSB1 (WD repeat and SOCS box containing 1)
- YKT6 (YKT6 vesicular SNARE protein)

Down-regulated or lower (50):
AKR1B10, AKR1C1, AKR1C2, AKR1C3, BBOX1, BHLHE41, BMP4, CA12, CCNE2, CDKN2A, CRIP1, DEPP1, DKK1, DSP, ERBB2, FHL1, FMO2, FN1, FOLR1, GUCY1A1, ITGAE, JAG1, KRT18, KRT8, LOXL1,
LTBP2, MAOB, MAP2K3, MAP7, MCM2, MCM5, MET, NPR3, NQO1, NREP, NT5DC2, PODXL, PROM1, PTPRK, RBP4, RCAN2, SFN, SPEN, TACSTD2, TGFBR2, TJP2, TLCD3A, TM4SF1, TMEM126B, TSPAN8

Gene list: LJP005 HT29 24H-PF-477736-10
